Organism: Homo sapiens
Source: Harmonizome dataset Carcinogenome Chemical Perturbation Carcinogenicity Signatures
Set type: small molecule perturbation
Association: gene-small molecule perturbation associations by differential expression of gene following small molecule perturbation
Measurement: gene expression by L1000 assay

Increased expression (24):
TNIP1 CBR3 MRPL12 SNX6 POLG2 PGLS SLC35B1 GTF2E2 NLRP2B UFSP2 TNFAIP8 TWF2 SUV39H1 TACO1 MCUR1 VPS4A NUP133 GRWD1 AARS1 ECI2 CSK CASC3 GADD45GIP1 TIMM9

Decreased expression (15):
CXADR, S100P, MT1X, HEATR1, MAFF, TFRC, ZMIZ1, IGFBP7, RPN1, CSF3R, CSRP2, APOA2, HCAR3, PTPN13, CCNP

Gene set: CRCGN015_HEPG2_48H:I14
toluene diisocyanate 33.93 um perturbation at 48 h in HEPG2 (Carcinogenome)
